Organism: Homo sapiens
Source: BioGRID ORCS
Library: Brunello (human) (CRISPRn, knockout, Cas9)
Format: Pool, positive and negative selection
Genes scored: 18884
Analysis: MaGeCK
Hit criterion: Score.2 (FDR) < 0.05
Study: Manzano M (2018), PMID 30111820

Hits (743):
RPL31 HSPA5 PRMT1 RPS16 PGAM1 AP2M1 ANAPC11 RPS18 POLR2K FAU RPL17 USP39 BUB3 HSPA8 ALAS1 NAA10 RPL8 RPL6 RPLP0 RPS8 MTHFD1 RPL23A CIAO1 RPL19 LSM2
SMU1 EIF2B3 ATP6V0B AK2 EIF6 TRMT112 PRELID1 MCL1 CCND2 EXOSC4 PSMA5 MARCHF5 UQCRC1 RPL35A RUVBL2 RPS4X SPDYE6 TAF1C PRIM1 SNRPD3 FBL RPL13 ELAC2 LTO1 PSMA6
RPL7 PPP1R10 PTPMT1 IMP3 INTS1 WDR18 PSMG3 VCP RPS23 GNL3 PRELID3B CARS1 NDC1 HMGCS1 DPH3 IARS2 DOHH NR2C2AP ATP7A AQR FDX2 ERCC2 PHB1 CENPM RPS5
CDC73 GAPDH MFN2 DDX54 NAPA ASH2L ATP6AP1 POLR2L EIF3B RPL26 NAA50 ALDOA ARMC7 PPP4C RPP21 GBF1 GARS1 INTS11 MRPL4 CCT7 PSMB4 CTC1 MRPL17 CLTC SRSF1
MBD3L3 SAMM50 ITPK1 IPO13 SNRNP25 EIF4E DDX10 KIF11 TICRR HUWE1 EIF2B4 GINS2 TRAPPC4 UBL5 LUC7L3 CTR9 TERF2 RPS15A FNTA DHX15 KPNB1 PSMD7 ARPC4 GOLGA6L4 DHFR
NSF PSMD12 TRRAP UBE2I 729574 TCP1 RPS13 MDM2 RPL10 CCT4 RPL5 GTF2H1 RACK1 TRAPPC11 PSMA7 PSMA4 ZPR1 NOL10 SF3B2 MAK16 SUPT5H RPS27A TAFAZZIN SNRPF RPF2
EFTUD2 ORC6 RPS12 ZWINT MRPS12 COPS2 NOP58 RPS11 DNA2 HARS1 VARS1 CDC37 RPL17-C18orf32 PRMT5 KMT2B NDUFS5 VPS25 ADSL NAE1 MAT2A UBA1 CIAO3 LSM4 RPS19 EIF2S3
CCT3 CDT1 NELFB BRIX1 PRPF19 HSPD1 HNRNPC DTYMK SRP54 RPS17 ATP6V0C ALG1 SF3B5 MCM7 LAMTOR2 ORC1 KARS1 SNRPG PES1 DHPS GPN1 ZNHIT2 FCF1 RPS3A EIF4A1
RSL24D1 EXOSC6 RPS6 IARS1 GMPS NHP2 WDHD1 AP2S1 MBD3L5 DNAJC17 PCNA COPS4 STX4 UHRF1 ELAVL1 TRMT5 BUD31 POLR3K GGPS1 TUT1 MRPL47 INTS15 DHX35 ACTR2 TPI1
IPPK HSPA9 SLC19A1 CLP1 TARS2 RNASEK MYB CENPA PCYT2 MRPL41 SACM1L RPA1 SNRNP200 NDUFA1 DCTN5 HSPE1 AHCY NAA60 WDR24 SMARCA5 TOP2A NOB1 EEF2 NXF1 MRPS34
ATP6V1B2 NEDD8 CYCS PSMC2 LUC7L2 WDR3 GNL3L RBM17 MARS1 EEF1G POP5 MIS18BP1 GET3 ZCCHC8 PRPF31 NOP56 OGT ABCF1 IMPDH2 SOD2 SS18L2 COPE PSMB7 INTS5 RPS10
CCDC28A-AS1 NOC4L IMP4 RPL9 SKP1 MED26 WDR12 PSMD3 YJU2 DKC1 DUT SEC13 PLK1 PHF5A POLA2 EIF3CL CDK1 GLRX5 UAP1 POP1 FAM157A RUVBL1 MRPS16 NIPBL RPL36
RPS26 ELP5 UTP4 RPS21 LSM7 GEMIN8 RPSA PDRG1 RBM25 FBXW11 RPL32 PMPCB CFAP298 HAUS5 UQCRHL PSMC3 POLR2G UXT GART SRSF2 SFPQ PRPF38A CDCA8 RPS24 WASHC1
MTREX RPLP2 LRR1 CFLAR DIMT1 USP37 SNRPD2 PAFAH1B1 EXOSC2 TXN TARDBP NUP43 YARS2 WDR83 CENATAC DDX21 CENPN MOCS3 PMPCA PSMD6 RPL7A INTS4 PPP2R1A IRF4 RPL21
COASY NPIPB3 DMAP1 SNRNP35 DDX20 NIP7 SNRPD1 RAD9A LONP1 MCM2 EIF3M THOC3 POLR2F POLR2C TBCE SNAPC2 POLR3E AARS1 NMT1 DNM2 RRM1 PPP6C ELL RPP25L FPGS
AFG2A RPS27 DROSHA RNPC3 ISY1 NOP2 RTCB BATF RPL37 ZNG1E CCT2 POLD2 POP7 TRIAP1 DCAF1 URB1 EIF4A3 MED21 POLD3 FNBP4 ILF2 PDPK1 RPL24 RPS9 EIF3I
CRNKL1 RPS2 SUPT4H1 TIMM10 RPL11 MMS19 DARS1 RPS14 DUX4 SKIC2 MCM5 PSMB1 FAM50A SDHA CDK12 PHAX PSMD13 DHX33 ENO1 MED8 UTP20 POLR3H COX17 RMP64 FARSA
SIN3A POLR1C SPDYE2 POT1 LETM1 RPTOR SKIC8 TBCD TUFM AURKB CDK4 MCM3AP HSCB CENPW PLK4 AFG2B UBE2J2 ZNF626 NUP155 IPO9 RPL27A NOP14 SF1 BAP1 TSLIG1
DYNLRB1 PGD U2AF1 NUDT4 SLC16A1 RPL12 VPS35L USP7 SMC1A DGCR8 CHERP CDC42 SUPV3L1 XRCC5 XRCC6 RPS20 SSRP1 YRDC ELP2 CRCP THOC1 DDOST EXOC4 LRRC37A3 EIF3A
TNPO3 HEMK2 UQCR10 RAN EP300 INTS14 TOP3A RANGAP1 NOP10 PGS1 PSMD14 PSMG1 METTL3 TUBGCP3 CHMP3 PRPF8 TELO2 DIS3 AAAS TPR WDR36 RFC3 UBAP1 ECD ESS2
HNRNPH1 SAE1 ATP5F1A TOMM20 EMC6 RBX1 PMF1-BGLAP TANGO6 PWP2 VPS28 HK2 YKT6 HSPA14 NOL6 HNRNPL E4F1 ALG2 DDX18 IGBP1 ANAPC1 RCC1L SMNDC1 PRPF4 MIOS ESPL1
ATP5F1D DPAGT1 FAM25G RPS3 VPS13D CCNA2 UQCRB PRPF38B MYC PUM1 CGB8 NPIPA1 XAB2 CPSF3 EXOC3 ELOC SLC25A3 CDC45 SRF LRRC37A CHURC1-FNTB RABGGTA TP53RK NUS1 EIF2S2
RPL18 DHX37 CAMLG KANSL3 TUBB8 RAD1 RTEL1 RPL13A BMS1 RRN3 COX15 GTF2A2 RPL41 RPS28 GPN2 TIMELESS TWNK RPL27 CCT6A PCF11 SSU72 EIF2B2 SMN1 NOP16 TEDC1
POLR2I CASC3 RFC2 SMARCD1 PPP1R8 ELP3 VPS51 XPO5 ISCA2 DDX55 GNG5 NSL1 YAE1 TIMM13 NDUFB10 RPA3 PDCD5 NAT10 WDR77 TIMM29 CHEK1 SFSWAP RSL1D1 TSR2 POLR1B
NELFCD SHANK3 UBE2T TMX2 GPI HYPK BLVRB ATP6AP2 NLE1 CENPO TUBA1B NDUFS1 ZNHIT6 CCT5 MRPS2 PUF60 RPL3 PPP1R15B PSMC6 NAA20 NDC80 EXOSC9 KDM4A NOM1 ACTL6A
UROD PRKDC LIAS PPAN NOL12 PEX5 MRPL27 CDAN1 ATP6V1C1 NDUFS2 LARS2 PHB2 VMP1 MBD3L2 GCN1 TRAIP RCL1 FARS2 DDX27 AMD1 EIF1AD UBA52 RRP15 PFDN6 DHX38
AAMP ATP6V0E1 RPS15 SNF8 SRSF7 EIF5 CYC1 RNF113A CEBPZ ALG13 XPO1 ATIC LIN52 BUB1B BOP1 GMPPB TBCC TOMM22 CHORDC1 CGB3 ARHGEF5 CSTF3 COA6 CDRT15P3 DDX41
PYROXD1 MRPL10 CUL3 SEPHS2 EIF3D MRPS18A FTSJ3 TOPBP1 POLRMT ELOB RPS29 HEATR1 DTL MRPS35 LIPT1 VMA12 AQP5 ZRSR2 URB2 DDX49 WDR70 SNRPA1 EXOSC3 MCM3 EIF3C
PSMC5 GOLGA6L1 NDUFV1 SNRPC TRIM43 THG1L EMG1 GOLGA6L10 NDUFB4 C19orf53 HMBS FAM25C MLST8 EXOSC5 PELP1 TSEN2 NFS1 ARPC2 PHF12 RPL18A SNIP1 HMGB1 TXNRD1 PSMD2 POM121C
SLC7A6OS CAPZB DNTTIP2 SDHAF1 INTS13 BCS1L TINF2 PIK3C3 SMC3 NOLC1 PPIE PPAT HAUS7 DNAJC11 MIPEP GEMIN4 MRPL44 RPL36AL

Screen: Cell-essential and growth restrictive genes in BC-2
Genes with a significant Mageck neg score are cell essential in the Epstein-Barr virus (EBV) positive cell line BC-2|Genes with a significant Mageck pos score are growth restrictive in the Epstein-Barr virus (EBV) positive cell line BC-2
Cells: BC-2 (Primary Effusion Lymphoma Cell Line)
Setup: Timecourse, 16 Days
Phenotype: cell proliferation
